Thioguanine-12 mg/kg in Corn Oil-Rat-Bone marrow-1d
Rattus norvegicus, Enrichr library DrugMatrix

Set type: genes differentially expressed in rat or human cells and tissues after a compound
Resource: https://ntp.niehs.nih.gov/drugmatrix/

Up-regulated or higher (309):
Abhd8, Abtb2, Acp5, Acyp1, Adam10, Adora3, Adra1b, Adra1d, Akap4, Akr1a1, Aldh1a2, Alox15, Alox5ap, Alpk3, Ampd2, Anapc15, Apoa1, ARD1, Arhgap8, Asic3, Atp13a1, Atp1a3, Atp1b3, Atp5po, Atp6v1c1,
Atraid, B3gnt7, Baat, Bacc1, Bach1, Banf1, Bcas2, Bloc1s2, Bsg, C1qa, C1qb, C1qc, C9h2orf69, Capn15, Capn9, Ccng1, Ccr5, Cd302, Cd320, Cdc42, Chrna1, Chst10, Cish, Clybl, Cndp1,
Cnot8, Cnpy3, Coa5, Copb2, Cops9, Cotl1, Cox14, Cox17, Creg1, Ctss, Cxcl12, Cxhxorf38, Cyp1a1, Cyp2c22, Dapk1, Dctpp1, Ddx24, Ddx27, Deaf1, Degs1, Dhrs1, Dmac1, Dnase1l3, Dohh, Dpf1,
Dpm2, Dpp7, Dusp2, Dusp5, Eef1e1, Efnb3, Eif3g, Emc6, Exoc3l4, Exosc2, F3, Faap24, Farsb, Fcf1, Fcna, Fermt3, Fmnl1, Foxa3, Fth1, Gadd45gip1, Gapvd1, Gatad2b, Gda, Ghdc, Gldc,
Glmp, Glod5, Gna15, Gpha2, Gpnmb, Gpx3, Grik5, Gss, Gsta2, Gzma, Hal, Hbs1l, Hcfc1r1, Hemgn, Hfe, Hmga2, Hmox1, Hopx, Hpn, Hrg, Hrk, Hscb, Iah1, Ibsp, Id3,
Inhbe, Iqgap3, Irf9, Isca2, Isy1, Itgb1bp1, Jkamp, Jun, Kansl2, Katnbl1, Kcna2, Khk, Pnp, Kmt2b, Kti12, Lage3, Lamtor1, Leng9, Lgals1, Lgals3bp, LOC100125365, LOC100910973, Lrba, Lrrtm1, Lsp1,
Ltb4r, Lyz2, Maf1, Mag, Map2k5, Map3k12, Map4k3, Mat2b, Mbd3, Mgat1, Mgat3, Mob1a, Mob2, Mpp1, Mrpl17, Mrps11, Mrps16, Mrps24, Mrps5, Msrb1, Muc17, Nap1l4, Ncoa3, Ndufb11, Ndufb8,
Ndufs7, Nedd4, Neu2, Nipsnap1, Nkg7, Nlgn2, Notch1, Npc2, Nptxr, Nr0b1, Nrbp1, Nudt21, Numb, Or7a38e, Orm1, Otud3, P2rx2, Pabir1, Padi3, Papss1, Pcmtd2, Pcna, Pcsk7, Pecr, Pfkl,
Pgap6, Pgk1, Pglyrp1, Phospho1, Pip5k1c, Pkd2, Pklr, Plac8, Pld2, Pola2, Polr1h, Polr2c, Polr2i, Pom121, Ppa1, Ppm1f, Ppp1ca, Ppp1r18, Ppp4r3a, Prdx1, Prdx2, Prelid1, Prf1, Prg2, Prpsap2,
Psma1, Psmb10, Psmb7, Psmd11, Psmd3, Psme1, Psmg1, Ptgds, Ptpn7, Ptprn2, Puf60, Pycard, Rab11b, Rai14, Rapsn, RGD1561181, Rgr, Rhoc, Rhog, Rmnd5a, Rpl6, Rps17, Rps20, Rrp7a, RT1-Da,
Sars1, Scn4a, Sdf2l1, Sdhb, Selenop, Septin5, Serp1, Serpina3m, Serpini2, Sert1, Setd1a, Sft2d1, Sh2b1, Shmt2, Slc14a1, Slc25a33, Slc39a4, Slc4a1, Slc5a5, Slc6a18, Slc6a8, Slc7a12, Slc7a7, Slk, Slpi,
Smad5, Smco4, Snrpa, Sparc, Spon2, Srm, Stmp1, Stx1b, Sumo3, Thpol1, Tln2, Tmem158, Tmem176a, Tmem41a, Tnf, Tnfsf12, Tp53, Tprg1l, Tpsb2, Trnt1, Tuba1b, Txn1, Ubqln4, Ucp2, Uqcrc2,
Urah, Usp2, Vcam1, Vipr1, Vps29, Vps36, Vps51, Ypel3, Zranb3

Down-regulated or lower (291):
Abcb10, Abcb6, Abtb1, Acta2, Actl6a, Afg3l2, Akap12, Akap17a, Akt1, Alad, Ankrd10, Ankrd13c, Anp32e, Anxa1, Ap1s2, Ap2m1, Arf5, Arhgap11a, Arl6ip5, Arl8b, Arrb2, Atp2b1, Atp5f1a, Atp5f1c, Atp5mc1,
Atp5mc3, Atp6ap2, B3GNT1, Baz1b, Bcap31, Brd7, Bst1, C1qbp, Ca2, Calm2, Calm3, Casp2, Ccdc47, Ccni, Cd37, Cd44, Cd74, Cdc50a, Cdk1, Cdk11bl1, Cdkn2c, Cdv3l1, Ceacam1, Cenpt, Cfl1,
Chchd3, Cic, Clk3, Cltc, Cnot10, Cnot9, Cnppd1, Commd8, Cops4, Cox5a, Cr1l, Cxxc5, Dek, Derl1, Dhrs11, Diaph1, Dnajc9, Dnmt1, Dstn, Dusp7, Dut, Dync1i2, Eef1b2, Eef2, Eif4a1,
Eif4e, Eif5, Eif5b-ps1, Emb, Emc10, Eri1, Ewsr1, Fam111a, Fam120a, Fbxo11, Fbxo7, Fbxw5, Fcnb, Fgl2, Fhl1, Flna, Fmnl3, Fundc1, Gdi2, Glcci1, Glul, Gmfg, Gripap1, H2ax, Haus4,
HIAT1, Hk1, Hmbs, Hmgb1, Hmgb2, Hmgn1, Hnrnpk, Hnrnpm, Hp1bp3, Hprt1, Hspa5, Hspa8, Ifngr1, Igfbp5, Incenp, Ip6k1, Irak1, Jchain, Kcnn4, Kdelr2, Kel, Kifc1, Lcn2, Lcp1, Lcp2,
Ldhal1, Lgals3, Lig1, Lig4, LOC366772, LOC685548, Lsm14a, Lsm5, Lyl1, Lypla2, Macroh2a1, Mcm4, Med24, Memo1, Mfn2, Mier1, Minpp1, Mki67, Mknk1, Mmp14, Msl1, Msl2, Mta2, Mthfd2, Mxd4,
Mybl2, Myh9, Ncapd2, Ndufa5, Nedd4l, Nek9, Nfe2, Nme2, Npy, Nup107, Nup210, Os9, Pacc1, Pan3, Pcbp1, Pck2, Pdia3, Pdlim1, Phb2, Pmpca, Popdc2, Ppp1cb, Prc1, Psma4, Psmc2,
Ptpn11, Ptpn6, Pts, Rab24, Rab27a, Rab6a, Rac1, Racgap1, Rack1, Ran, Rb1, Rbbp7, Rbis, Rbm10, Rbm39, Rbm8a, Rere, RGD1564906, Rmi1, Rnasel, Rnaset2, Rpl10, Rpl23, Rpl32, Rpl39,
Rps10, Rps11, Rps15, Rps19, Rps3a, Rps6, Rps8, Rpsa, Rrm1, Rsad2, S100a9, Sdcbp, Selenof, Serbp1, Serf2, Sfpq, Sh3bgrl3, Skap2, Slc30a9, Slc40a1, Smap2, Snrnp27, Snrpb, Snrpel1, Snw1,
Snx5, Sod1, Sod2, Son, Spcs3, Spop, Sptbn1, Srgn, Ss18, Stk10, Stmn1, Strip1, Stt3b, Sub1, Swi5, Syvn1, Tagln2, Tardbp, Tbce, Tcp1, Tfam, Tfrc, Thada, Tln1, Tmcc2,
Tmed2, Tmed9, Tmem14c, Tmpo, Tnfsf13, Tollip, Top1, Topbp1, Tpm4, Trappc13, Trim27, Tsc22d4, Tspan3, Tubb4b, Tyrobp, Uba2, Ube2b, Ube2j2, Ubl3, Uhrf2, Uqcrh, Urod, Use1, Usp32, Usp33,
Vdac2, Vdac3, Vim, Wbp2, Wdr1, Wdr13, Xpo1, Xpo7, Ybx3, Ypel4, Ywhah, Zc3h15-ps3, Zfand6, Zfc3h1, Zfp36l1, Zfp36l2
